# RNA helicase p68_KD_GDS2152_626_mouse_skeletal muscle cells

Organism: Mus musculus (genes given as human orthologs)
Source: Harmonizome dataset GEO Signatures of Differentially Expressed Genes for Gene Perturbations
Set type: gene perturbation
Association: gene-gene associations by differential expression of gene A following perturbation of gene B
Measurement: gene expression by microarray

Increased expression (235):
TM4SF1, ADPRHL1, HLA-DMA, FCN1, BARHL2, GNB5, PHF21A, ICA1L, CTR9, CHST9, SLC12A9, MAP3K2, CCDC82, NTF3, FLNB, ANO1, CYP4A11, CHFR, SMIM20, P2RX3, FADS2, ATAD2, COL26A1, NR2F2, TTC5,
ERICH2, UBLCP1, ZNF148, KCNV2, DCN, CEMIP2, INTS2, ENAM, ADAM23, ZDHHC7, MTUS2, MCTP1, NCOR1, UQCC1, CRISP1, PTDSS2, PRKD3, RNF152, IGF2BP2, TRIM66, INIP, TUBGCP6, URGCP, AKAP3, GPR171,
KRI1, VPS13B, DUSP5, NLK, BMP5, GGN, ACCS, MARCHF11, PLOD1, CCDC66, ELOVL1, KCNA4, ADAM32, GJD2, PLXDC2, NAA50, LEPR, AQP4, HSPA13, CRH, GJC3, FAM3A, MYCBP2, ZBTB11, HOMEZ,
ARL2, GNA14, ETF1, ZNF317, TBC1D21, DOK7, SPRY3, SHISA9, ZNF536, ODF1, SLC18A2, ATP6V1B2, ZW10, CHERP, ASPNAT, GPR6, KLHL11, BCAS1, F2RL2, NMT2, UBE2R2, SF3B2, SCN2B, TRARG1, AFG2A,
TCHHL1, AMER3, NAT10, MIER1, RREB1, TGM6, KDM5C, ACOT12, SMCO3, OSMR, PSMD9, FOXJ3, NRM, PISD, TRIB2, CAPSL, PAK6, CDK16, TUBB6, TATDN3, MYO18B, SLC1A2, RBM10, ELMOD3, CHIT1,
NEGR1, VCF1, NECTIN3, NFKBIA, PLSCR1, TEX22, RFX8, NUMA1, AFAP1L2, MARCO, ONECUT1, TGFBRAP1, CATSPERG, ANKIB1, CEP170, REST, MMD2, OSGEPL1, CFAP221, NUP155, MCCC2, IL22RA2, TAF7, MAP3K12, RNF216,
HS3ST6, ANGPTL2, GAS2L2, PRRG3, SCUBE3, SLC7A11, EDAR, PALS2, GARIN5A, GPAT2, SHE, ING5, DAPL1, ZNF583, KCNT2, UMPS, INCENP, BDKRB2, SETX, OLFML2A, GASK1B, MRGPRG, ZNF213, DNASE2, GRIA2,
COXFA4L2, HIF3A, OSR2, GARIN3, WASHC3, ANKRD37, AGPAT5, SYS1, DSC3, PHACTR2, ARHGAP12, LGI3, CCDC110, CREBRF, STAMBPL1, NUDT17, ZBTB1, STT3A, NUP210L, EXOSC3, RBSN, TENT4A, CRYBG2, B3GAT1, TOM1L2,
FANCD2OS, ADAMTS20, DUSP19, CCNYL1, ZNF286A, PCDH9, ZYG11B, EFCAB11, RASSF10, HOXD3, CDH7, GMCL1, KLHL30, AGPAT3, SPHKAP, PML, APOO, METTL24, TLCD4, ADAMTS16, FOXL2, DLGAP2, PMCH, MECOM, COL6A5,
LPGAT1, CPVL, TMCO6, SLC46A2, CRISPLD2, ADNP2, VKORC1L1, PHF12, ZNF318, TMEM209

Decreased expression (241):
HSD17B13, WDR27, GSK3B, PANK4, AP1S3, NR2E3, MAST2, ERCC6L, SDR9C7, FAM124B, KIDINS220, ETV5, EXOC3L1, FCGR2B, HAUS6, FAM221B, BAG5, SCN1A, PCDH8, SAMD5, TMCC3, PTCH1, CAB39L, GADD45GIP1, CCDC158,
TNRC6B, LRRC63, IQUB, MCMBP, CNBD2, NUP214, ATP13A4, LIN9, ZSCAN10, SLFNL1, RNF38, MTREX, ANKRD31, CHMP5, FAAH, CINP, LMNA, RANGAP1, ARID4B, YPEL4, APOOL, AZIN1, ANO8, EEF1AKMT2, DDIT3,
MIDEAS, AMZ1, COL8A2, ZFAND6, PIRT, MED26, DDRGK1, THRA, CLCA2, CAMK1D, BPIFC, RTL3, CEP44, EPSTI1, HBP1, PIBF1, ANGPT4, ALG11, GJA3, PIK3CD, EFNA2, IL1RAPL2, ZNF25, CDK2, MASTL,
SRD5A1, ZNF667, TPK1, NXT2, AXDND1, EFL1, GPR15, SLC30A8, LARGE2, NHSL2, FASTKD2, GFRA1, CMC2, STK36, ARSJ, SRP54, GRHL3, SPICE1, LSM12, LSM8, VPS26C, GOLM2, LRRCC1, SRBD1, TRAPPC6B,
ATXN1L, NPHS2, ADGRG2, GULP1, FAM161A, ZNF354C, DYNC2H1, KLHL35, ITIH5, FGF12, WHAMM, LOC102723899, ZNF316, PNPT1, MYO16, PRELID3A, ENPP1, TAF5, PAMR1, ASCL1, AKT2, FANCF, CIMAP1A, METTL4, CCDC102A,
RASGRP1, MYH7B, MTPAP, ZNF711, SLX4, CREB1, CASP14, HAPLN1, ZBTB43, PRPF4, SNED1, NRXN1, RO60, DNMT1, TMEM107, ARHGAP44, DRC11, PDGFRL, FAT4, SLC26A2, TMEM39A, TRIP11, CA13, FBXW10, ANKRD11,
PCDHGC4, SV2C, MSS51, FMO5, TTC7A, SLC2A13, IZUMO4, SNAP25, SLCO4C1, ST13, CCDC126, LIN28B, CSTF3, ZNF410, UBE2K, ARHGAP5, FAF2, FNTA, HDAC9, TGM5, TCF19, MYH9, RASEF, CMPK1, NEK7,
SEMA4F, SETD3, GARNL3, CCDC62, MDGA1, NONO, KNL1, FOXRED2, ZC3H4, TMEM278, FBXL20, EEPD1, SPATA9, MSI2, CRTC1, SRGAP2, SLC36A4, CP, TBC1D24, WDR5B, XAF1, ZNF32, SCYL2, TOX3, CAPN15,
KCNK13, TMEM89, PPM1D, SMARCA5, SYT1, LOC100505478, NTM, KAT14, CYP4F22, IGF1, INO80D, SERPINI1, DNAAF10, PLXNB3, MN1, SLC19A2, VGLL3, TMEM239, SORCS1, STRBP, ZNF786, GOLGA7, LRRC28, FYCO1, GPBP1,
ZNF750, FAM47A, ADGB, TTC12, SPON2, PICALM, TENT5A, TAX1BP1, UBE2D2, HERC1, PLEKHH2, CAPS2, HTR2C, MRPS10, GJC1, ELOVL7

Study: GDS2152
Link: http://www.ncbi.nlm.nih.gov/geo/query/acc.cgi?acc=GDS2152
